N-Nitrosodiethylamine-1.67 mg/kg in Saline-Rat-Kidney-0.25d
Rattus norvegicus, Enrichr library DrugMatrix

Set type: genes differentially expressed in rat or human cells and tissues after a compound
Resource: https://ntp.niehs.nih.gov/drugmatrix/

Up-regulated or higher (363):
Abcc1 Abcc4 Abhd14b Acaa1b Acaa2 Acadm Acp2 Acta2 Acy1 Adam15 Adi1 Adipor2 Afg3l2 Agpat1 Ak3 Akr1b1 Anapc2 Ankrd13c Anpep Arpc1a Asic3 Aspa Atp1b1 Atp1b3 Atp5f1d
Atp5mc1 Atp5mc3 Atp5pb Atp5po Atp6ap2 Atp6v1c1 Baz1b Bcap31 Bckdhb Bend5 Bkgd Bola1 Btbd1 Bzw1 C13h1orf116 C17h6orf62-ps1 Carhsp1 Ccdc47 Ccl6 Ccni Cd40 Cdc42 Cdc50a Cdhr5 Cdv3l1
Cela1 Cert1 Cfap141 Chmp5 Churc1 Cisd3 Clcnka Clic2 Clk3 Clp1 Cndp1 Cnpy3 Col18a1 Col4a1 Col4a5 Commd8 Comt Cops9 Cox14 Cox19 Cryab Crym Csde1 Cstb Cul3
Cx3cl1 Cxcl12 Cyb5a Cyp2e1 Dab2ip Dcxr Ddx6 Decr1 Degs1 Dek Diaph1 Dmac1 Dohh Dot1l Dpp4 Drd5 Dus1l Dync1li2 Dzip1 Eci3 Eef2 Efr3a Ehhadh Eif2s1 Emc2
Emcn Epcam Eps8 Esd Espn Etf1 Ezr Fahd1 Fam107b Fam98a Fbxo9 Fbxw11 Fbxw9 Fh Fhl2 Fmc1 Fmnl1 Furin Fxyd2 G0s2 G6pc1 Galnt11 Gars1 Gbe1 Gdi2
Ghdc Gipc2 Glb1 Glul Gng13 Golga7 Gpm6a Gpr21 Gpx2 Gpx3 Grhpr Grpel1 Gspt1 Gsta3 Haao Hacl1 Hadh Hadhb Hand1 Hectd1 Hexa Hip1 Hipk1 Hipk2 Hmgn1
Hmgn3 Hnrnpk Hnrnpm Hprt1 Hsbp1 Hsd17b2 Hspa8 Hspb6 Hspe1 Ibsp Igfbp5 Ik Ip6k1 Ipo7 Isyna1 Itpa Jak3 Kank1 Kcna2 Kctd6 Kdelr1 Kgd4 Kiaa1191 Pnp Kmt2b
Kmt5a Krt7 Lamtor2 Larp4b Larp7 Lmbrd1 LOC100910973 LOC682217 LOC685548 LOC690109 Lrp2 Lrpap1 Lsm5 Ltn1 Manba Mccc1 Mcrip2 Mdfic Mdh2 Mecom Mgll Micos10 Mob4 Mpp1 Mrfap1
Mrpl11 Mrpl18 Mrpl50 Mrps14 Mrps25 Mrps5 Msl2 Msrb1 Mterf4 Nat8f3 Ncoa1 Ndrg1 Ndufa10l1 Ndufa3 Ndufa5 Ndufb5 Ndufb8 Nedd4 Nisch Nit1 Nlrp6 Nomo1 Npm1 Nsun2 Nudt7
Nupr1 Ola1 Ostf1 Pabir1 Pah Palm2akap2 Papss2 Pck1 Pdia3 Pgam1 Pgrmc1 Plagl1 Plat Plod2 Plpp2 Plrg1 Pmvk Pnrc2 Polr2i Ppp1r12c Ppp1r1a Ppp3ca Prlr Psma4 Psmb3
Psmd2 Psmd4 Ptn Ptpa Puf60 Pyroxd2 Rab11a Rabl6 Rac1 Rad23b Rai14 Rbbp6 Rere Retsat RGD1561181 Rnasek Rnf128 Rnf7 Rnpep Rpl12 Rpl21 Rpl23 Rps11 Rps17 Rps20
Rps6 Rpsa Rraga Rrp7a RT1-Da S100a16 S100a4 Samm50 Scp2 Sdcbp Selenop Sf3b2 Shisa5 Skap2 Slc12a2 Slc17a5 Slc19a1 Slc22a18 Slc22a2 Slc25a10 Slc25a30 Slc27a2 Slc38a2 Slc3a1 Slc45a3
Slc4a11 Slc4a4 Slc6a12 Slc6a18 Slc7a12 Slco4a1 Snw1 Snx3 Sostdc1 Sparc Spcs3 Spop Spp2 Sptbn1 Srsf11 Srsf5 St3gal6 Stmn1 Stt3b Dst Sumo3 Sypl1 Tacstd2 Tardbp Tbca
Tceal9 Tcp1 Thada Tln1 Tmed2 Tmed9 Tmem128 Tmem176a Tmem256 Tmem43 Tmem50a Tmem9b Tmlhe Tmt1a Tns1 Tprg1l Tram1 Trappc13 Trir Tspan3 Tubb4b Txn1 Txnip Uba2 Ubr7
Upb1 Usp5 Vdac2 Vdac3 Vps29 Vps72 Wbp1l Wbp2 Wdfy1 Yrdc Zbtb7a Zfp219 Zfp36l1

Down-regulated or lower (237):
Aadat, Abi3bp, Acadl, Acp5, Acsm2, Acyp1, Adamts1, Adora3, Ahcy, Akr1a1, Akr7a3, Alas2, Alb, Aldh6a1, Amhr2, Ap2m1, Apcs, Apoc1, Apoe, Apoo, Arl1, Arl2bp, Atf3, Atp5mc2, Atp6v0b,
Atp6v0e2, Bckdk, Brd9, Bri3, Bsg, Btg2, Camk1, Casr, Cbr4, Ccng1, Cd63, Cdo1, Cebpd, Ces1c, Cfl1, Chchd4, Chd1l, Chst10, Clta, Cltc, Cltrn, Cmbl, Cmc1, Crtap, Cryz,
Ctsh, Ctsl, Cyp4a8, Dao, Ddc, Depp1, Dhrs11, Dnaaf9, Dnpep, Dram2, Dusp5, Egr1, Emc3, Ethe1, F3, Fads1, Fbp1, Fbxl5, Fcgrt, Flna, Folr1, Fos, Fst, Fuom, G3bp2,
Gadd45a, Gc, Gclc, Glod5, Glyatl2, Gnmt, Gstm1, Gstp1, Gstt3, H1f0, Hao2, Hif1a, Hmga2, Hp, Hsd17b10, Iah1, Idh3g, Ifrd1, Ilk, Inmt, Itm2c, Jagn1, Jun, Khk, L3hypdh,
Lactb2, Lama1, Lamp1, Lamtor1, Lmcd1, LOC302085, Lsm10, Mat2b, Med20, Mgat3, Mien1, Minpp1, Mmp2, Mob1a, Mpc1, Mrpl53, Mrps7, Ncbp1, Ndel1, Ndufb11, Ndufs2, Ndufs7, Nek7, Nipsnap1, Nlgn2,
Nme2, Noa1, Nptxr, Nr1h4, Nrep, Nsmce1, Nsmce2, Odc1, Osgin1, Papss1, Pccb, Pdcd2, Pecr, Pef1, Per1, Pfdn5, Pgap6, Phb2, Pkp2, Pnrc1, Popdc2, Ppp1ca, Ppp2r1b, Prdx1, Prdx2,
Proc, Prph, Prpsap2, Psma2, Psmb4, Psmb7, Psmc2, Psph, PTHR1, Pts, Pttg1ip, Ramp2, Ran, Rap1gap, Rarres2, Rbp1, RGD1565157, Rheb, Rhoc, Rida, Rin2, Rnf10, Rnh1, Rpl10, Rpl29,
Rpl35a, Rpl39, Rpl6, Rps15, Rps3a, Rps8, RT1-DMb, Sccpdh, Scn4a, Sdhb, Selenbp1, Selenoh, Septin4, Serf2, Serpina3c, Sert1, Slc22a12, Slc25a25, Slc25a3, Slc25a45, Slc29a3, Slc37a4, Slc38a3, Slc3a2, Slc7a7,
Smad5, Smndc1, Sod1, Spp1, Sult1c2a, Swi5, Tacr1, Tagln2, Tbc1d10a, Tepsin, Tgm2, Tmem134, Tmem205, Tmem223, Tmem252, Tnfrsf9, Tpcn1, Tpd52l2, Tpt1, Trappc6a, Tsc22d1, Tspan12, Tspan8, Tst, Tuba1b,
Tyrobp, Ube2b, Ubxn6, Umod, Uqcrh, Use1, Uso1, Vamp2, Vmp1, Zc3h13, Zfp36, Zfx
